Organism: Homo sapiens
Source: Harmonizome dataset NIBR DRUG-seq U2OS MoA Box Gene Expression Profiles
Set type: drug perturbation
Association: gene-drug perturbation associations by differential expression of gene following drug perturbation
Measurement: gene expression by RNA-seq

Increased expression (15):
RPS15, ECH1, RPS9, NCAPD2, ZNF740, APRT, CDC20, VAPA, M6PR, RHOG, SENP1, PHGDH, UQCR11, COQ7, PPP1CA

Decreased expression (52):
- TMED3 (transmembrane p24 trafficking protein 3)
- WIPF1 (WAS/WASL interacting protein family member 1)
- NDUFAF8 (NADH:ubiquinone oxidoreductase complex assembly factor 8)
- PJA1 (praja ring finger ubiquitin ligase 1)
- GPX1 (glutathione peroxidase 1)
- TLK2 (tousled like kinase 2)
- ALKBH3 (alkB homolog 3, alpha-ketoglutarate dependent dioxygenase)
- LAMTOR5 (late endosomal/lysosomal adaptor, MAPK and MTOR activator 5)
- SPIRE2 (spire type actin nucleation factor 2)
- KMT5A (lysine methyltransferase 5A)
- PFDN1 (prefoldin subunit 1)
- BMPR2 (bone morphogenetic protein receptor type 2)
- NUFIP2 (nuclear FMR1 interacting protein 2)
- PTMA (prothymosin alpha)
- PATL1 (PAT1 homolog 1, processing body mRNA decay factor)
- NSF (N-ethylmaleimide sensitive factor, vesicle fusing ATPase)
- RHPN2 (rhophilin Rho GTPase binding protein 2)
- AAMP (angio associated migratory cell protein)
- MTCH1 (mitochondrial carrier 1)
- TFDP1 (transcription factor Dp-1)
- CLSTN1 (calsyntenin 1)
- RHOA (ras homolog family member A)
- METTL4 (methyltransferase 4, N6-adenosine)
- CSNK1G1 (casein kinase 1 gamma 1)
- ACOT4 (acyl-CoA thioesterase 4)
- PTTG1IP (PTTG1 interacting protein)
- PPFIA1 (PPFI scaffold protein A1)
- SRSF2 (serine and arginine rich splicing factor 2)
- ZNF618 (zinc finger protein 618)
- SLC35C1 (solute carrier family 35 member C1)
- TMEM170A (transmembrane protein 170A)
- ZNF263 (zinc finger protein 263)
- NIP7 (nucleolar pre-rRNA processing protein NIP7)
- GBA2 (glucosylceramidase beta 2)
- NHSL2 (NHS like 2)
- UBE2V2 (ubiquitin conjugating enzyme E2 V2)
- MED21 (mediator complex subunit 21)
- MRPL13 (mitochondrial ribosomal protein L13)
- OARD1 (O-acyl-ADP-ribose deacylase 1)
- CPSF3 (cleavage and polyadenylation specific factor 3)
- SRSF7 (serine and arginine rich splicing factor 7)
- PPP2CA (protein phosphatase 2 catalytic subunit alpha)
- MRTFB (myocardin related transcription factor B)
- FOXD1 (forkhead box D1)
- STX16 (syntaxin 16)
- B9D2 (B9 domain containing 2)
- PIK3R3 (phosphoinositide-3-kinase regulatory subunit 3)
- REEP3 (receptor accessory protein 3)
- YBEY (ybeY metalloendoribonuclease)
- CYFIP1 (cytoplasmic FMR1 interacting protein 1)
- NUP42 (nucleoporin 42)
- BTN2A1 (butyrophilin subfamily 2 member A1)

Gene list: CB-15-RU50_10uM
Dose=10uM, 2-[4-(2-{[5-(4-Chlorophenyl)-2-furoyl]amino}ethyl)phenoxy]-2-methylpropanoic acid (Novartis, 1208294)
Link: https://pubchem.ncbi.nlm.nih.gov/compound/1208294
